Organism: Homo sapiens
Source: Enrichr library LINCS L1000 Chem Pert
Set type: genes differentially expressed after treatment with a drug or compound
Resource: https://clue.io/

Up-regulated or higher (10):
- DAP (death associated protein)
- ATP2A3 (ATPase sarcoplasmic/endoplasmic reticulum Ca2+ transporting 3)
- HNRNPA3 (heterogeneous nuclear ribonucleoprotein A3)
- HOXA10 (homeobox A10)
- CEP104 (centrosomal protein 104)
- JUN (Jun proto-oncogene, AP-1 transcription factor subunit)
- HTR5A (5-hydroxytryptamine receptor 5A)
- HTT (huntingtin)
- GRM5 (glutamate metabotropic receptor 5)
- BNIP3 (BCL2 interacting protein 3)

Down-regulated or lower (35):
AGL, AKR1C1, ALDH9A1, ALDOA, ARID1A, ARTN, AURKA, BCAR3, BDH2, BECN1, CASP6, CDC27, CLCN7, CLEC1B, CMPK1, DDR1, DENR, EPHA3, ESRRA, GATA3, GOLGB1, GRN, IL17RC, IL1R1, KCNK15,
KLHL21, LHX1, NPM1, NQO2, OPLAH, PPP1R13L, RRN3, SPINK2, TADA3, TIAM1

Gene set: CPC014 HT29 6H-ei-148-10.0
